Organism: Homo sapiens
Source: CM4AI KOLF21J CRISPRi Gene Perturbation Atlas, Harmonizome

Up-regulated genes (321):
ABCA10, ABCB1, ABCB11, ABHD10, ABI3, ACER3, ACSL5, ACSL6, ACSM1, ACVRL1, ADIRF, ADRB1, AEBP2, AGT, AJM1, AK6, AKR7A2, ALAS2, ALDH3B1, ALG10B, ANAPC11, ANGPTL5, ANKHD1, APBB3, APH1A,
APOBEC3H, APOBEC4, AQP7, ARB2A, ARGFX, ARNT, ATOH1, ATP11A, ATP2B3, ATP8B4, BAHCC1, BCO1, C19orf67, C20orf202, C2CD4B, C2orf66, C2orf80, C3orf80, C5AR2, C5orf46, C6, CAPN9, CATSPERH, CD22, CD24,
CD8A, CD96, CDC20B, CDC37, CDH17, CDX2, CFAP99, CHADL, CHCT1, CIMAP1D, CIMIP5, CIROZ, CLDN14, CLDN23, CLEC2A, CLEC5A, CLIC3, CLRN1, CNGA3, COL17A1, CPLX1, CREBRF, CSNK2A3, CTAGE4, CYB561A3,
CYP1A1, CYP2C19, CYP2C8, CYP2J2, CYP3A4, CYS1, DAW1, DCST1, DLL4, DNAI2, DNAI7, DQX1, DYNC2I1, DYNLT5, EDAR, EGR2, EIF2S3, ENTREP1, EPO, ERICH6B, ERLEC1, EVI2A, F13B, FAM151A, FARP1,
FBN2, FETUB, FLNC, FOXL2NB, FRA10AC1, FUNDC1, FYB2, GAS6, GDF7, GJB4, GLIS2, GLT6D1, GLYATL1B, GNA12, GOLIM4, GPAT2, GPR37L1, GPT, GRIN1, GRXCR1, GSDMA, HBZ, HES4, HES5, HIC1,
HMX1, HPD, HPS1, HSD11B2, HYAL3, IFIT1B, IFITM10, IL33, ILKAP, INO80B, INSYN1, ITGAD, ITSN2, KAZALD1, KCNA2, KCNE2, KIF2B, KLHDC3, KLRF1, KPNA2, KRT86, LAMP3, LDB1, LGALS3, LMOD2,
LOC124900192, LRRTM2, LSM11, LSM7, LYNX1, MAST1, MC1R, MCM7, MED14, MEF2C, MEIS1, MISP, MMP1, MPIG6B, MROH8, MRPL43, MS4A13, MSC, MSN, MUC16, MYH13, MYO16, NACA, NBPF14, NDUFS2,
NECAP2, NIPAL4, NPAS2, NR1I3, NRP2, NUDT11, NUDT18, NUP107, NUS1, NUTM2G, OPRM1, OR51M1, ORAI2, ORC3, PABPC1L2B, PANO1, PAQR9, PAX3, PAX6, PCDHA2, PCDHA6, PCDHGA3, PDCD1, PDE1B, PDXP,
PFDN5, PFKP, PLA2G4C, PLAAT3, PLAG1, PLAUR, PLPPR5, PNPLA1, PON1, POU5F1B, PPP1R2, PRDM13, PRSS54, PRXL2A, PSMG2, PTGDR, PTGR2, PTH2, PWP1, PXDC1, RAB5C, RAB7B, RAG2, RASAL3, RASL10A,
RBM20, RBM4B, RIBC2, RIPOR3, ROBO4, RPL12, RPL18, RPL8, RPRM, RPS4X, RPS7, RSPH4A, RTL9, RTN1, SCEL, SCRT2, SEL1L, SEMA3F, SENP8, SEPTIN14, SERPINB4, SGTB, SH2D6, SIGIRR, SIGLEC15,
SIN3A, SKA2, SKOR2, SLC10A3, SLC25A33, SLC2A9, SLC30A10, SLC38A3, SLC51B, SLC5A9, SLC9C2, SLCO1C1, SMARCC1, SMIM22, SMYD1, SNRPD2, SNTN, SPATA22, SPEGNB, SPRR2F, SQOR, SRGN, SRI, SRPK3, STARD5,
STX19, SULT1E1, SYNJ2, TAGLN2, TAS2R50, TBX6, TEKTIP1, TERB1, TEX52, TFEB, TICAM1, TIMM22, TLR4, TMED6, TMEM150B, TMEM171, TMEM217, TMEM86A, TRIB2, TRIM73, TRIM74, TSGA10IP, TTC22, TTC9, TTLL10,
TTLL8, TUBB8, UBA52, UBD, USP19, USP6NL, VCAN, VGF, VSX2, WDR74, WFDC1, WNT8B, WNT9B, WSCD1, XKR8, YPEL3, ZGPAT, ZIC2, ZMAT1, ZNF469, ZNF850

Silenced gene: RPUSD3
